Organism: Homo sapiens
Source: Harmonizome dataset CMAP Signatures of Differentially Expressed Genes for Small Molecules
Set type: small molecule perturbation
Association: gene-small molecule associations by differential expression of gene following small molecule perturbation
Measurement: gene expression by microarray

Increased expression (100):
ABHD3, ADAP2, AKAP7, AMFR, AMT, ARHGAP35, ASTN2, BACH2, BTG2, CD6, CDH6, CES2, CHAT, CHEK2, CNOT8, COL4A1, CPT1A, CRLF1, DHRS7, DUS4L, EGFR, EHD1, EML3, ERAP1, FDPS,
FXYD2, GABRR2, GADD45B, GIT2, GJA9, GLG1, GNAI3, GPALPP1, GTPBP4, HAP1, HDAC5, HRG, HROB, HSDL2, HTR1D, INF2, INO80D, ISG20, KDM4C, KIAA0753, KLHL20, KMO, KRT86, LAMA4, LYPD3,
MED25, MRPS11, MS4A6A, MTAP, MTM1, MTRR, MTUS1, MYL6, NID2, NPY6RP, NR4A2, NUCB1, NUDT6, OGA, OSMR, OSR2, P2RY6, PAFAH1B1, PCDH11Y, PDGFB, PHF20L1, PIP, PKP3, PLXNA2, RAB11B,
RGS14, RHOT2, RNF122, SCARB2, SEC22A, SLC43A1, SMPD2, SOS2, SPTLC1, SRSF7, SYT11, TBC1D9, TBL2, TIMM10B, TMCC1, TMEM63A, TNFRSF25, TRIM25, TSKU, TSSK2, UBTF, ULBP2, ZBTB20, ZBTB43, ZNF408

Decreased expression (99):
ABCF3, ACIN1, ALG12, ARHGEF5, B3GAT3, B4GALNT1, BAP1, BATF3, BRAF, C1orf159, C6orf47, CAMTA2, CCDC68, CCS, CHAC1, CISH, CLCN5, CLDN8, CLPB, COBL, CYP27A1, DDN, DHX35, DHX38, DNMBP,
ERF, ERN2, FAF1, FBRS, FGF13, FPGS, GPN2, H2AC17, HERC6, HIVEP3, HYAL3, IL7, KCNN4, KMT5A, LGALS3BP, LRFN3, MAST3, MCMBP, MXRA8, MYO1D, MYOZ3, NOTCH1, OR7E47P, P3H2, PAK6,
PAQR6, PDE12, PDE6C, PECR, PLCB3, PLCD1, PLEKHA6, POR, PORCN, PPP2R5B, PRKAA2, PRPH, PTCD2, PTGES2, RASSF1, RBM38, RCBTB2, RNF167, RPL10L, RUFY2, SARS2, SCARA3, SCIN, SDC3, SLC25A10,
SLC25A28, SLC29A3, SLC35G2, SLC37A1, SPAG4, SPATA1, STX17, SULT2B1, TCF7L1, TCTN1, TESK1, TMEM51, TMEM62, TMEM8B, TNKS2, TPCN1, TTC31, USP27X, USP5, YJU2, ZMYM1, ZNF37BP, ZNF385D, ZSCAN31

Set: folic acid-5844
